Gene set: Tissue-Resident Pancreas Pd-1 Pd-L1 GSE135582 2
Species: Homo sapiens
Database: Enrichr library RNAseq Automatic GEO Signatures Human
Study: GSE135582
Set type: genes differentially expressed between conditions of a GEO RNA-seq study

Up-regulated or higher (250):
DEPP1, LGALS8, SYVN1, DCTN6, ZNF395, MRGBP, BAG3, RP5-862P8.2, PSME4, HIP1R, AQP8, RAB3IP, OVGP1, PBX4, CEBPZ, ZNF530, KLC2, AURKC, MORF4L2, IRGQ, GFPT2, MPZL3, ANKRD52, TAF1D, METRNL,
RNF103, AUTS2, CREM, ZBTB21, SPAG9, BACH1, PGGHG, ITGAE, SLC7A5, DHRS3, ARHGAP21, POFUT2, LRRFIP2, ENO1P1, DUSP10, AGO2, SDCBP, RBMS2, SRP9P1, ZFP28, WHRN, PELO, NCS1, GDE1, ETS2,
PTPRJ, ARFIP2, TINCR, CASTOR3P, CRTC2, PER1, CYTIP, EPAS1, TMEM39A, TMEM86A, MTFP1, RXRA, PPM1A, PMEPA1, SLC25A15, IDS, MAPK8IP3, TNFAIP3, PDE4B, SELENOI, NBL1, HES4, RING1, FGFRL1, RBPJ,
MAFG, XCL1, TNFRSF10B, MPP1, CXCR6, RTL5, ARHGEF7, CXCL16, NCMAP, COG1, RABGGTB, PCGF5, ABL1, ZNF79, SMURF1, RP11-295K3.1, TBC1D16, TPPP, CD9, GGA2, RP11-651P23.4, PERP, PDE4D, TSPYL2, PPP1R16B,
SMIM3, PARP8, SYNGR3, CDKN1A, TRO, CCL3L3, PLP2, ITGA1, ITPRIPL1, GPAT3, IFI44, KLRC1, MAP3K9, PLCXD2, CCL20, SNX9, ARL8A, BRD1, NFKB2, HIPK1, BRD9, TSPAN3, NECTIN3, OVOL1, CTNNA1,
MAPK8, ZNF267, ZNF225, RMP64, ZBTB43, MXRA7, CXCR4, DUSP4, TRABD, CFAP45, ARHGEF12, EPB41L5, SLC6A6, DUSP16, RIPOR1, DYNLT3, CMIP, TULP3, TCAF2, TMEM9, XAB2, NR4A1, EPHA1, GAB2, DDX24,
GCHFR, PLIN2, GALNT2, HERC5, ATG2A, SNAPC4, KBTBD2, RP11-212D19.4, CLDN4, NT5C3B, BTG3, MACO1, DYRK3, NR4A2, ZDHHC11B, HSPA13, IRF4, SMURF2, GRAMD1B, SGSM2, DAPK2, RGPD5, BRAF, SPRY1, SYTL2,
CBLB, CCL4L2, KLHL6, PRKACA, SLA2, PABPC1, SQSTM1, FYCO1, P2RY10, CAMSAP1, ITPRID2, MYO1C, GOLGA8A, CHPT1, ARHGAP8, UNC119B, MVB12B, CYSTM1, SEC14L2, CCN1, ZBED2, PHF1, RP11-544M22.13, AC093838.4, ERO1B,
SAMSN1, SLC25A29, TAB3, SCUBE1, ATF3, BACH2, GABARAPL1, ZFAND2A, PLXNA1, TP53INP2, CNOT6L, ITM2C, SSH1, RELB, AZIN2, PIGA, ANKRD28, RP5-1187M17.10, RGS1, SAT1, PARP6, LUZP1, AC006978.6, FBXO2, AF011889.5,
SDHAP3, CRY1, CD7, SDCBP2, RNF145, BMAL1, LDLRAD4, RELL1, FURIN, MAPKAPK2, RHBDD2, FAM3C2P, PRXL2C, LGALS3, STARD10, USP12, CARD19, RABAC1, GRINA, TMPRSS5, ZNF251, BNIP3, AKNA, ING2, PI4KAP2

Down-regulated or lower (250):
ABCG2, ACE, ACSL5, ADAP1, ADCY7, ADD3, ADGRG5, AGTRAP, AKR1C7P, AKR7A2, AL078584.1, ALDH16A1, AP1S2, APOL1, ARHGAP25, ASCL2, ATPAF1, BIN1, BIN2, BMERB1, BTBD6P1, BTG1P1, BTN3A1, BTN3A2, BTN3A3,
C11orf21, C1orf21, C2orf42, CA1, CAMP, CARD16, CARD8, CASP1, CCDC102A, CCDC28B, CD244, CD27, CD320, CD79B, CD84, CDC25B, CEP41, CEP78, CFD, CHI3L2, CHTF8, CIDEB, CMC1, CMKLR1, CNR2,
COL6A2, COX15, CPNE2, CSK, CTB-133G6.1, CTD-2207O23.3, CX3CR1, CXCR1, CXCR2, CYB561A3, DCPH1, DEFA1B, DEFA3, DENND1C, DENND2D, DGLUCY, DHFRP1, DNASE1, DPEP2, DPP4, DUT, EHD3, ELANE, EOMES, EPHX4,
ESYT1, FAAHP1, FCGR3A, FCGR3B, FCMR, FCRL3, FCRL6, FCRLB, FGFBP2, FGR, FNDC10, FUT7, GAS7, GBP1, GIMAP1, GIMAP2, GIMAP8, GLIPR2, GLT1D1, GLYCTK, GNGT2, GPR141, GSAP, GZMA, GZMK,
HBD, HBM, HCST, HDHD2, HHAT, HS3ST3B1, HVCN1, ICAM2, IGFBP4, IL24, ITGAM, ITGB2, KIF19, KLF2, KLRF1, KLRG1, KRT73, LAIR2, LDAH, LDLRAP1, LEF1, LGR6, LILRB1, LIME1, LINGO3,
LPAR6, LTB, M6PR, MAP4K1, MATK, MLC1, MORC2, MSX2P1, MTSS1, NCALD, NCAPG2, NCR3, NHERF1, NHSL2, NME8, NPDC1, NPL, NSMCE1, OGG1, OMA1, OSBPL5, PACSIN1, PAFAH2, PCED1A, PDZD4,
PFN1, PHACTR2, PIGK, PLAC8, PLEK, PLOD1, PLPBP, PPM1M, PRR5L, PRSS30P, PTPN18, PTPN6, PTPRCAP, PXN, PYCARD, RAB29, RAB37, RAB4B, RASGRP2, RCBTB2, RECQL5, RGS14, RGS19, RIDA, RIMBP3C,
RIPOR2, RNF167, RP4-583P15.14, S1PR1, S1PR5, SAMD3, SAMD9L, SAMHD1, SCFD2, SELL, SEPTIN1, SH2D3C, SH3BP2, SH3BP5, SIGIRR, SIGLEC17P, SIGLEC7, SIGLEC9, SLAMF6, SLC1A7, SLC25A45, SLC27A3, SLC38A10, SLC9A9, SOX13,
SSBP3, SSBP4, ST6GAL1, STING1, STK38, STYXL1, SUSD1, SYNE1, SYTL1, TAFA1, TBC1D10C, TCHP, TCTA, TET1, TIPE2, TKFC, TM7SF3, TMC8, TMEM156, TMEM229B, TMEM254, TMEM256-PLSCR3, TMEM35B, TMSB10, TNFAIP8,
TPP1, TPST2, TRABD2A, TRADD, TRAF3IP3, TRIM69, TRPV2, TSHR, TSPAN18, TTC16, TTC22, TTC38, TTYH2, TXK, UBTF, UBXN10, UCP2, USP28, VIT, VNN2, VPS35L, ZDHHC16, ZNF365, ZNF512, ZNF692
